Gene set: RIMS4
Species: Homo sapiens
Database: Harmonizome dataset LINCS L1000 CMAP CRISPR Knockout Consensus Signatures
Description: regulating synaptic membrane exocytosis 4.  (NCBI Entrez Gene Database, 140730)
Link: https://ncbi.nlm.nih.gov/gene/140730
Set type: gene perturbation
Association: gene-gene associations by differential expression of gene A following perturbation of gene B
Measurement: gene expression by L1000 assay

Increased expression (250):
ANO10, CHKB, OLFM4, CD40, JCHAIN, PRUNE2, LTF, H1-0, ALCAM, TARP, RAI14, GRIA2, MMP7, SIRT3, CSGALNACT1, SELENBP1, FGFR3, QPCT, TGM2, CYP1B1, NLRP2, P3H2, MARCHF8, CRISP3, TMEM158,
ARNT2, DACH1, CD9, LY75, ACP3, CHI3L1, FOSL2, ARL4A, GALNT7, SPOCK1, SLC6A8, MSMB, TMPRSS2, GSAP, PON2, ARG2, BLNK, SLC22A4, ASNS, CPA3, ELANE, NEFH, PCCA, PLBD1, ID1,
CRYM, PUF60, PDZK1IP1, APLP2, RAB13, MAGI2, CASP10, ALOX5, CDC20, SLC2A1, IGFBP4, TNS1, RRAS2, EEF1A2, GLOD4, FUCA1, SLC2A5, TPD52L1, PLPP3, PBXIP1, DUSP5, NUDT4, GSPT2, PPM1H, POU2AF1,
MS4A3, ANXA2, CEACAM6, ECM1, PPP1R3C, GMPR, ACSM3, CDH3, PBX1, OSBPL10, ADO, SLC30A1, CXCL13, MS4A1, ZFP36L2, SOCS1, LRIG1, GJA1, ENPP4, CKAP4, H1-2, EREG, GPM6B, SMG7, SIK1,
GSDME, MYB, PFKM, PCP4, CLGN, DNMBP, SLC26A3, MPP1, FGF13, SERPINI1, ALDH2, BSG, PGD, GOLM1, PIP5K1B, ACTA1, GNPTAB, FAM117A, HEPH, PYGB, COCH, MAGED1, PDE4D, WDR13, EPHX1,
KLK2, CIAO3, CEACAM8, MT1G, SORBS2, KLK3, TRAF5, BANK1, RPS6KA2, TMEM106B, MT1F, NR3C1, GSTP1, HSD11B1, MET, DCAF8, NETO2, ODC1, NMT2, SLC3A1, MIOS, MSLN, WASHC4, FKBP11, CWH43,
TNIP1, EIF3B, NCF2, TPM2, S100P, RND3, DIRAS3, SMAD3, TEAD4, NUP58, XIC, GPM6A, GPC4, COL4A3, PLA2G7, TMSB15A, GABARAPL1, NEO1, CCL15, BTG2, ITGA3, EPB42, NPY, BDNF, CAPG,
VPS41, MAGEB2, MMP9, PDLIM4, BPGM, ACP5, CPM, PTPRD, PMEPA1, PBLD, BIN1, GARS1, ID4, CDC34, TOR3A, ACO1, CD38, DUOX2, IGFBP6, ALAS2, ATXN10, EMP3, NCOA1, BCL2L1, LZTFL1,
ANKRD10, GSTT1, ACE2, RAPGEF2, C1orf115, DNAJA3, KL, HGSNAT, STK32B, KCNJ16, PIEZO1, FKBP4, CADPS2, DPYSL3, MAF, PLA1A, PRKCB, GPD1L, MXRA7, PACSIN2, HTATIP2, WNT5A, CUX2, CDK19, ENTPD4,
GPNMB, ITGA8, VOPP1, DDR2, H2BC21, BNIP3, TSPAN8, ALDH1A2, MT1X, MIPEP, NINL, TSPYL5, CDCP1, FZD5, WIPI2, CHST15, GCC2, MGAM, CCPG1, ACP2, NUPR1, GALNT1, GTPBP1, DDAH1, CEP15

Decreased expression (250):
GAPDH, CLEC2B, CD36, CXCL14, LCP1, STK10, TIMP3, PLIN1, SERPINF1, FABP4, THBS1, S100B, S100A9, KRT14, PCLAF, CEL, ITM2A, C3, SNRPG, THBS2, IPO13, KRT23, ADH1B, ADIPOQ, MTUS1,
IFRD2, DSP, GOLT1B, ASPN, LGALS3BP, KIF14, PCOLCE, KCTD12, ACTA2, SRPX, ATAD2, POLR2D, FABP5, NSA2, PLAT, TRIM29, SERPINA5, FCGBP, CALD1, IL1RN, ITIH5, HEY1, RPS6KA3, THBS4, ST3GAL1,
CD14, CBX1, PRKAR2B, INSM1, SPRY1, PDGFRL, SCGB2A2, RGS5, HOXA5, SCD5, CX3CR1, ELOVL2, LOX, TMEM204, NAT1, S100A2, EFHD1, MAFB, SPRR2B, RDX, POSTN, SNAI2, SKAP2, AHR, SAR1B,
RPL35A, S100A7, TNC, TGFBR2, NRN1, CD93, TESC, CLNS1A, AEBP1, LCP2, CKS2, C3AR1, MOB4, GTPBP3, MGP, FOXD1, TIMM8B, LAMP5, PTGIS, MFAP5, RPL26L1, LMAN1, IFIT1, CXCL8, F3,
CXADR, AKR1C2, ZNF207, PTK2, CETN3, TXN, MIA, NVL, CALML3, PEG10, TBCA, NINJ2, RPL35, ELOC, PRNP, PLS3, SGCE, GCH1, RPA3, CP, YIPF5, HIP1, OXTR, PIN1, WIPF1,
NPM1, EXOC5, MEIS2, ASAP2, ZNF706, TGFBR3, CASP2, COMP, MBD2, ADK, COL15A1, GRP, GLTP, KHDRBS3, PRB1, TAF9B, SPRY2, HSPA1A, APOD, MBD1, NDUFB6, TAF9, BTF3, RPS25, A2M,
EIF3E, HP, NR0B2, AQP5, MEX3C, ENY2, MRPS16, PTTG1, KLK6, KLF5, GAS1, PABPC3, MEIS1, IPO7, MYCBP, BST2, F2R, PERP, PSMA5, FAM162A, SLIT1, PSMA3, AK2, PPARG, SNHG32,
RGS19, TFDP1, PBK, CDKN3, ASCL1, TFRC, SPRR1A, OPHN1, NDUFB5, CLTB, NCK1, DOK5, PDGFRB, MXRA8, SDHD, MRPL13, CRABP2, RAN, AK4, AP1S2, TBC1D8, UCHL3, SRSF10, DYNLL1, CDK2AP1,
CGRRF1, OSTF1, GPX2, TCTN2, TYROBP, FGFBP1, GMFG, KIF1A, HSBP1, PLXNC1, FST, PIEZO2, HOXC10, FCGR2A, SVEP1, RGS16, MYL12A, EMC2, CSNK2B, MRPL3, AKR1C1, RPL36, EVI2A, NR2F6, WSB1,
PI3, VSIG4, RPS27L, PCK1, MMD, RPL5, APOLD1, PRR4, CYB5A, IL1B, SPARCL1, CCNG1, CD48, MYL12B, TOR1A, HOXC6, BCAS2, ADGRF5, AMDHD2, CRYZ, CCNB1, EIF3H, UBE2NL, ITPKB, PLXNA1
